Gene list: AB-86-XY72_0.1uM
Species: Homo sapiens
Database: Harmonizome dataset NIBR DRUG-seq U2OS MoA Box Gene Expression Profiles
Description: Dose=0.1uM (Novartis)
Set type: drug perturbation
Association: gene-drug perturbation associations by differential expression of gene following drug perturbation
Measurement: gene expression by RNA-seq

Increased expression (10):
- PPDPF (pancreatic progenitor cell differentiation and proliferation factor)
- APRT (adenine phosphoribosyltransferase)
- CST3 (cystatin C)
- CDC20 (cell division cycle 20)
- TRMT112 (tRNA methyltransferase activator subunit 11-2)
- DENND10 (DENN domain containing 10)
- HSPB1 (heat shock protein family B (small) member 1)
- SF3B6 (splicing factor 3b subunit 6)
- XKR7 (XK related 7)
- SNRNP200 (small nuclear ribonucleoprotein U5 subunit 200)

Decreased expression (3):
RPL11, JPT1, TRIM7
